GSE225447 1 V 2 ANGIOTENSIN II MOUSE
Mus musculus, Enrichr library RummaGEO DrugPerturbations 2025

Study: GSE225447
Set type: genes differentially expressed after treatment with a drug or compound
Resource: https://rummageo.com/

Up-regulated or higher (71):
Aacs Abcd3 Acaa1a Acy3 Ak2 Ak4 Ankrd12 Atp1b1 Cndp2 Col27a1 Cry1 Cry2 Cybb Dbp Dnajb9 Esm1 Etfb Fmnl1 Gga2 Gldc Igfbp4 Lipa Lmo4 Maco1 Marchf10
Mcrip2 Mgp Miox Mthfd1l Mtnr1b Mttp Nampt Ngef Nkain1 Nop16 Nr1d2 Nrp1 Oplah Osgin1 Pck1 Per2 Per3 Plac8 Polr3gl Prnp Ptp4a3 Rab30 Rab43 Rapgef3 REN
Rhobtb1 Rorc Rps27a Rtkn Selplg Serpini1 Sesn2 Slc16a9 Gda Slc25a20 Slc25a42 Slc6a15 Smpdl3b Sod1 Stmn1 Sypl2 Tspan4 Ttc36 Txndc17 Wee1 Wnt5b

Down-regulated or lower (47):
- Actg1 (actin, gamma, cytoplasmic 1)
- Adap1 (ArfGAP with dual PH domains 1)
- Arvcf (armadillo repeat gene deleted in velocardiofacial syndrome)
- Bmal1 (basic helix-loop-helix ARNT like 1)
- Btg2 (BTG anti-proliferation factor 2)
- Ccdc141 (coiled-coil domain containing 141)
- Ccnd1 (cyclin D1)
- Cdkl1 (cyclin dependent kinase like 1)
- Cdx4 (caudal type homeobox 4)
- Chdh (choline dehydrogenase)
- Clock (clock circadian regulator)
- Col4a3 (collagen, type IV, alpha 3)
- Col4a4 (collagen, type IV, alpha 4)
- Comt (catechol-O-methyltransferase)
- Dcdc2a (doublecortin domain containing 2a)
- Ddc (dopa decarboxylase)
- Ddx17 (DEAD box helicase 17)
- Depdc1b (DEP domain containing 1B)
- Efhd1 (EF hand domain containing 1)
- Eps8l2 (EPS8-like 2)
- Ethe1 (ethylmalonic encephalopathy 1)
- Fhod3 (formin homology 2 domain containing 3)
- Fos (Fos proto-oncogene, AP-1 transcription factor subunit)
- Fosb (Fos B proto-oncogene, AP-1 transcription factor subunit)
- Glb1l2 (galactosidase, beta 1-like 2)
- Gpd2 (glycerol phosphate dehydrogenase 2, mitochondrial)
- Grem1 (gremlin 1, DAN family BMP antagonist)
- Itgb6 (integrin beta 6)
- Jpt2 (Jupiter microtubule associated homolog 2)
- Misp3 (MISP family member 3)
- Mmp15 (matrix metallopeptidase 15)
- Npas2 (neuronal PAS domain protein 2)
- Npnt (nephronectin)
- Nr4a1 (nuclear receptor subfamily 4, group A, member 1)
- Palm3 (paralemmin 3)
- Pi4k2a (phosphatidylinositol 4-kinase type 2 alpha)
- Pllp (plasma membrane proteolipid)
- Plppr4 (phospholipid phosphatase related 4)
- Pptc7 (PTC7 protein phosphatase homolog)
- Prss23 (serine protease 23)
- Rasd1 (RAS, dexamethasone-induced 1)
- Shmt1 (serine hydroxymethyltransferase 1 (soluble))
- Slc25a19 (solute carrier family 25 (mitochondrial thiamine pyrophosphate carrier), member 19)
- Slc39a10 (solute carrier family 39 (zinc transporter), member 10)
- Sphk2 (sphingosine kinase 2)
- Tfrc (transferrin receptor)
- Tnfaip2 (tumor necrosis factor, alpha-induced protein 2)
